# hexamethonium bromide

Organism: Homo sapiens
Source: DSigDB
Evidence: expression signature from Connectivity Map microarrays

Down in HL60 cells (4):
KTN1, TFB2M, NRIP1, SUCLA2

Down in PC3 cells (2):
APP, CALM1

Up in PC3 cells (3):
ATM PIP5K1A RAD23B
